BRD-K35573744_-666_A375_6.0_h_10.0_um
Homo sapiens, Harmonizome dataset LINCS L1000 CMAP Signatures of Differentially Expressed Genes for Small Molecules

Set type: small molecule perturbation
Association: gene-small molecule associations by differential expression of gene following small molecule perturbation
Measurement: gene expression by L1000 assay

Increased expression (28):
- 1060P11.3
- AKR1C1 (aldo-keto reductase family 1 member C1)
- AKR1C2 (aldo-keto reductase family 1 member C2)
- APOB (apolipoprotein B)
- ARID5B (AT-rich interaction domain 5B)
- ATF3 (activating transcription factor 3)
- CCN1 (cellular communication network factor 1)
- CHN1 (chimerin 1)
- CPE (carboxypeptidase E)
- DIO1 (iodothyronine deiodinase 1)
- FRY (FRY microtubule binding protein)
- H4C3 (H4 clustered histone 3)
- HAL (histidine ammonia-lyase)
- HMOX1 (heme oxygenase 1)
- HSPA1A (heat shock protein family A (Hsp70) member 1A)
- HSPA2 (heat shock protein family A (Hsp70) member 2)
- JUN (Jun proto-oncogene, AP-1 transcription factor subunit)
- KRT19 (keratin 19)
- MSLN (mesothelin)
- MT1F (metallothionein 1F)
- MT1M (metallothionein 1M)
- MYC (MYC proto-oncogene, bHLH transcription factor)
- NELL2 (neural EGFL like 2)
- RFC5 (replication factor C subunit 5)
- SERPINF1 (serpin family F member 1)
- TMT1A (thiol methyltransferase 1A)
- TP53BP2 (tumor protein p53 binding protein 2)
- TXNRD1 (thioredoxin reductase 1)

Decreased expression (13):
- PIN1 (peptidylprolyl cis/trans isomerase, NIMA-interacting 1)
- DDIT4 (DNA damage inducible transcript 4)
- CEACAM7 (CEA cell adhesion molecule 7)
- ERBB3 (erb-b2 receptor tyrosine kinase 3)
- SOX9 (SRY-box transcription factor 9)
- CXCL13 (C-X-C motif chemokine ligand 13)
- UBE3B (ubiquitin protein ligase E3B)
- XPO7 (exportin 7)
- ACTB (actin beta)
- IFITM2 (interferon induced transmembrane protein 2)
- CD24 (CD24 molecule)
- IER3 (immediate early response 3)
- NRIP1 (nuclear receptor interacting protein 1)
